Gene set: Eplerenone_MIA PaCa-2
Species: Homo sapiens
Database: Harmonizome dataset Tahoe Therapeutics Tahoe 100M Perturbation Atlas
Description: Eplerenone perturbation in MIA PaCa-2 cell line (Tahoe Therapeutics)
Set type: drug perturbation
Association: gene-drug perturbation associations by differential expression of gene following drug perturbation
Measurement: gene expression by RNA-seq

Increased expression (100):
- POTEF (POTE ankyrin domain family member F)
- DST (dystonin)
- ERRFI1 (ERBB receptor feedback inhibitor 1)
- DLG1 (discs large MAGUK scaffold protein 1)
- CD44 (CD44 molecule (IN blood group))
- MACF1 (microtubule actin crosslinking factor 1)
- HSP90AB1 (heat shock protein 90 alpha family class B member 1)
- DYNC1H1 (dynein cytoplasmic 1 heavy chain 1)
- EEF2 (eukaryotic translation elongation factor 2)
- PABPC1 (poly(A) binding protein cytoplasmic 1)
- FMNL2 (formin like 2)
- NFAT5 (nuclear factor of activated T cells 5)
- SEMA3A (semaphorin 3A)
- EEF1A1 (eukaryotic translation elongation factor 1 alpha 1)
- APP (amyloid beta precursor protein)
- SLC38A2 (solute carrier family 38 member 2)
- CANX (calnexin)
- RASSF8 (Ras association domain family member 8)
- SMG1 (SMG1 nonsense mediated mRNA decay associated PI3K related kinase)
- TMSB4X (thymosin beta 4 X-linked)
- UAP1 (UDP-N-acetylglucosamine pyrophosphorylase 1)
- ANKRD11 (ankyrin repeat domain 11)
- NPM1 (nucleophosmin 1)
- TSC22D1 (TSC22 domain family member 1)
- AHNAK (AHNAK nucleoprotein)
- TRIO (trio Rho guanine nucleotide exchange factor)
- HNRNPU (heterogeneous nuclear ribonucleoprotein U)
- SRGAP1 (SLIT-ROBO Rho GTPase activating protein 1)
- EIF4G1 (eukaryotic translation initiation factor 4 gamma 1)
- DNAJC5 (DnaJ heat shock protein family (Hsp40) member C5)
- GPRC5A (G protein-coupled receptor class C group 5 member A)
- CALR (calreticulin)
- FNIP1 (folliculin interacting protein 1)
- YWHAE (tyrosine 3-monooxygenase/tryptophan 5-monooxygenase activation protein epsilon)
- PLK2 (polo like kinase 2)
- PTK2 (protein tyrosine kinase 2)
- TOP2A (DNA topoisomerase II alpha)
- IMMP2L (inner mitochondrial membrane peptidase subunit 2)
- BCAR3 (BCAR3 adaptor protein, NSP family member)
- HNRNPA2B1 (heterogeneous nuclear ribonucleoprotein A2/B1)
- BNIP3L (BCL2 interacting protein 3 like)
- OGT (O-linked N-acetylglucosamine (GlcNAc) transferase)
- TPM3 (tropomyosin 3)
- WDR43 (WD repeat domain 43)
- MYH9 (myosin heavy chain 9)
- LRPPRC (leucine rich pentatricopeptide repeat containing)
- DOCK11 (dedicator of cytokinesis 11)
- ITPR3 (inositol 1,4,5-trisphosphate receptor type 3)
- YEATS2 (YEATS domain containing 2)
- UBR4 (ubiquitin protein ligase E3 component n-recognin 4)
- ZDHHC14 (zDHHC palmitoyltransferase 14)
- CNOT1 (CCR4-NOT transcription complex subunit 1)
- EHBP1 (EH domain binding protein 1)
- YWHAG (tyrosine 3-monooxygenase/tryptophan 5-monooxygenase activation protein gamma)
- P4HB (prolyl 4-hydroxylase subunit beta)
- SFPQ (splicing factor proline and glutamine rich)
- PRKDC (protein kinase, DNA-activated, catalytic subunit)
- ERC1 (ELKS/RAB6-interacting/CAST family member 1)
- XPO1 (exportin 1)
- KMT2C (lysine methyltransferase 2C)
- CAPRIN2 (caprin family member 2)
- GBE1 (1,4-alpha-glucan branching enzyme 1)
- TRIP12 (thyroid hormone receptor interactor 12)
- SMURF2 (SMAD specific E3 ubiquitin protein ligase 2)
- PUM2 (pumilio RNA binding family member 2)
- BRWD1 (bromodomain and WD repeat domain containing 1)
- EXOC4 (exocyst complex component 4)
- SYNCRIP (synaptotagmin binding cytoplasmic RNA interacting protein)
- PPP2R2A (protein phosphatase 2 regulatory subunit Balpha)
- RNF213 (ring finger protein 213)
- MBNL2 (muscleblind like splicing regulator 2)
- HOOK2 (hook microtubule tethering protein 2)
- SPAG9 (sperm associated antigen 9)
- TNS3 (tensin 3)
- PIAS2 (protein inhibitor of activated STAT 2)
- SET (SET nuclear proto-oncogene)
- YWHAQ (tyrosine 3-monooxygenase/tryptophan 5-monooxygenase activation protein theta)
- EIF3A (eukaryotic translation initiation factor 3 subunit A)
- DSCAM (DS cell adhesion molecule)
- ZNF292 (zinc finger protein 292)
- EIF2AK2 (eukaryotic translation initiation factor 2 alpha kinase 2)
- UBR5 (ubiquitin protein ligase E3 component n-recognin 5)
- STAT1 (signal transducer and activator of transcription 1)
- PSD3 (pleckstrin and Sec7 domain containing 3)
- ERO1A (endoplasmic reticulum oxidoreductase 1 alpha)
- AFF4 (ALF transcription elongation factor 4)
- ADAR (adenosine deaminase RNA specific)
- DNER (delta/notch like EGF repeat containing)
- DPYD (dihydropyrimidine dehydrogenase)
- SEMA3C (semaphorin 3C)
- HSPA9 (heat shock protein family A (Hsp70) member 9)
- FTH1 (ferritin heavy chain 1)
- PUM1 (pumilio RNA binding family member 1)
- ITGB1 (integrin subunit beta 1)
- ADGRG6 (adhesion G protein-coupled receptor G6)
- CCNL1 (cyclin L1)
- LUC7L2 (LUC7 like 2, pre-mRNA splicing factor)
- HELZ (helicase with zinc finger)
- TMEM123 (transmembrane protein 123)
- USP9X (ubiquitin specific peptidase 9 X-linked)

Decreased expression (100):
GAPDH, MT2A, VIM, TMSB10, RPL35A, TM4SF1, MT1X, FTL, TPT1, MT1E, RPS19, RPLP1, RPS8, RPS6, LOC112694756, RPL12, PTMA, EGR1, RPL36, RPS23, RPL31, RPLP2, RPL23, RPS29, RPL26,
RPL5, RPL34, RPL19, S100A10, RPS24, EMP1, HMGA1, AREG, RPL36A, RPL37A, RPS27, RPL28, RPS13, RPL38, S100A6, ANGPTL4, RPLP0, RPS14, RPL8, RPL32, SERPINE1, SCD, RPS16, RPS3, RPS27A,
RPL35, RPL9, TIMP1, RPS21, EIF1, PRDX1, RPL17-C18orf32, IFITM1, TXNRD1, RPL11, RPL18, RPS15, S100A11, RPS20, RPS11, S100A9, ACTG1, RPS12, RPS25, RPS4X, HLA-B, RPS5, RPL7A, RPL27, SPRY4,
RACK1, RPS28, GCLM, RPS10, RPL13A, RPL37, LGALS1, SEC61G, DNTTIP1, PTP4A2, MYL12B, KLF6, SRGN, ERCC1, ASAP1, RPL27A, RPS17, TMEM41B, LHX1, PNRC1, RPL30, HMGB1, HMOX1, ZSWIM6, CDCP1
